Set: isoxsuprine-1985
Species: Homo sapiens
Database: Harmonizome dataset CMAP Signatures of Differentially Expressed Genes for Small Molecules
Set type: small molecule perturbation
Association: gene-small molecule associations by differential expression of gene following small molecule perturbation
Measurement: gene expression by microarray

Increased expression (99):
NUDT2 TPRA1 HNRNPUL1 ORAI2 CYLD RPS11 DHRS3 WAS NRBP1 CEP152 HIVEP3 INPP5E BRCA2 CCHCR1 SPN BCL3 MT1X MT2A MT1F MT1H MT1E PDE4A PIDD1 PPP1R16B PTGES
GRIK5 MT1M FMNL1 MYO9B SIK3 CEL PBX2 PLEC MT1HL1 ZCCHC24 LY6E EPHB4 EFS SLC4A7 DUSP10 LMNA PARP16 CAV3 SLC8B1 FBXO42 MRNIP ZNF408 RORC FCMR NCOR2
NRGN OBSL1 FTO SLC30A1 NAT9 HTR6 CA9 RHBDD3 PHF21A HRH3 GPATCH4 KIAA0485 IGSF6 PACC1 MGAM SAFB2 CDHR2 IL2RB KCNS1 ZNF248 DIP2A GTPBP1 DNM1 BAZ2A OVGP1
ARHGAP10 CHD3 FURIN MT1G FBXO31 DNASE1L1 GNG4 GTF3C1 YKT6 NT5M PLA2G5 ZNF197 FTH1 ITSN1 TDRD3 RERE MAP2K5 PHF11 NIPAL2 NTRK3 LENEP PTPA SLC12A4 MYL10

Decreased expression (100):
ABT1 ACADM AIDA AIFM1 ANKHD1 APEX2 ARPC1A BAG2 BATF CCNL2 CDC45 CDC73 CENPQ CEP85 CFAP298 CHCHD7 CHORDC1 CLDND1 COMMD10 COMMD8 DCPH1 DCPS DDA1 DEF8 DLD
DUSP12 EIF2B3 ENOPH1 EXOSC9 FAF1 FASTKD5 FBXL4 FIP1L1 GAR1 GDE1 GMCL1 GPN3 GPS1 GTF2E2 HACD2 HNRNPF IMPACT INTS13 ITFG1 KRI1 LAMP5 LYRM2 MAPKBP1 MATK MBTPS1
MIS12 MRPS7 NAA15 NARS2 NEDD8 NMD3 NTHL1 P2RX4 PAGR1 PAQR3 PARG PEMT PEPD PHKG2 PNRC1 POLR2F PRMT5 PSAT1 PSMC3 PSMC6 PUDP RAP1A RIDA RPP14 RRP9
RSL24D1 SDHAF3 SIAH2 SLC35B1 SS18L1 STRA13 SUZ12P1 TAF15 TAF4B TMEM183A TMEM230 TRMT13 TRPM2 UBA5 UBAC1 UBFD1 UTP11 UTP20 VDAC1 WDR46 XBP1 YIPF5 ZDHHC13 ZFAND1 ZNHIT1
